ABCC1
Homo sapiens, Harmonizome dataset CM4AI KOLF21J CRISPRi Gene Perturbation Atlas

ATP-binding cassette, sub-family C (CFTR/MRP), member 1. The protein encoded by this gene is a member of the superfamily of ATP-binding cassette (ABC) transporters. ABC proteins transport various molecules across extra-and intra-cellular membranes. ABC genes are divided into seven distinct subfamilies (ABC1, MDR/TAP, MRP, ALD, OABP, GCN20, White). This full transporter is a member of the MRP subfamily which is involved in multi-drug resistance. This protein functions as a multispecific organic anion transporter, with oxidized glutatione, cysteinyl leukotrienes, and activated aflatoxin B1 as substrates. This protein also transports glucuronides and sulfate conjugates of steroid hormones and bile salts. Alternatively spliced variants of this gene have been described but their full-length nature is unknown. [provided by RefSeq, Apr 2012] (NCBI Entrez Gene Database, 4363)

Set type: gene perturbation
Association: gene-gene perturbation associations by differential expression of gene A following perturbation of gene B
Measurement: gene expression by RNA-seq

Increased expression (284):
RNF17, CLEC12A, LTF, UTS2B, BEST1, FAM78A, PDZRN4, YPEL4, PMFBP1, HRH1, LMO1, THEM6, NECAB2, ARHGEF38, GABRG1, MAB21L3, SHBG, TMEM139, VCX3B, PPP1R3C, PKD2L1, FAM163A, BOLL, PTPRQ, TMEM225B,
PMP2, IZUMO4, SERTAD4, EFHB, DDX43, HEATR9, GRXCR1, IZUMO3, ISM2, KBTBD13, CCDC88A, P2RY8, NTRK1, SACK1A, FAM167B, PIGZ, CARD18, TMPRSS11D, ELAVL4, SPINK1, PGAM4, MS4A15, OCM2, F2, SEC24A,
NPIPA7, PRPF40A, MUC20, WNT16, TREML2, NCCRP1, CRYGN, ADH6, TSHZ1, SLC39A5, CA1, MAGEA4, IFNAR2, OR2B6, CNTNAP4, CCNB3, APLN, GJB1, MUC5B, PAX6, OLIG1, MSC, GABRA4, SLC16A11, TMC2,
CIMAP2, CCER2, ALX4, RHCE, FOXN4, LMNTD2, SYNPR, OSTN, SYT15, MS4A5, TUBA4B, DLK1, PRG4, OTOF, H2BC1, PIMREG, DRC5, SPATA31H1, FAM240C, REELD1, SPAAR, IHO1, ACP4, TMEM273, JAML,
CBLIF, MYOCOS, SMIM36, LGSN, GPR84, CD79A, GOLGA6L4, OR9H1, CFAP99, SVEP1, KLHL33, PCDHA8, IL15RA, CAPN14, SCRG1, COX7A1, IZUMO1, NPIPB9, DMBX1, TFEB, SHC4, FRK, STARD3, PGA5, PGLYRP4,
OPLAH, PRR4, TCF23, OR2L2, KCNT1, RNF113B, BHLHA9, OR2A1, SP6, SFN, GP1BA, TMEM132D, KCNK4, TCEA3, OXGR1, EDN1, NLRC3, GABRB1, FCRL1, LCNL1, SLC25A52, AGAP2, SPHKAP, SDS, MST1,
INPP1, AOC3, CARD9, LIMS3, TOPAZ1, FRS3, OR3A1, PAG1, SCNN1A, ITGB2, C8orf89, ODF1, SNCG, DRD3, PCDHGA2, BAHCC1, HCLS1, ANKFN1, AGXT2, HCK, COL6A5, SLC6A12, SCRN1, HSD17B13, ITGB7,
FGR, AQP8, KLK7, KLF4, SLC7A9, ZNF843, KAZALD1, CALHM2, CYP26B1, TAS2R43, ST8SIA4, NRSN1, PCDHAC2, FIBIN, C11orf42, PSD2, IRX1, GPR149, OGFR, NRGN, AOC2, TEX29, SRD5A2, ITIH2, NWD1,
SLC36A3, NLRP14, CLCF1, LHX1, LEP, EIF4E1B, ERAP2, FGF9, BOD1L2, FAIM2, HIGD2B, SPDYE2B, MSANTD1, EFCC1, TMPRSS15, TRIM7, LYPD5, ANKRD2, TRPM2, TRPM8, ITPKA, HEPACAM, NKX6-1, CLNK, SERPINA12,
LDLRAD2, ASCL5, IL17C, AMIGO3, GRAMD2A, DCST1, PSEN2, HGSNAT, PIK3R4, NUP93, TMPRSS4, DCAF12L2, EID3, DAP, LENG9, PPP1R36, SH3RF3, KIF1C, MAP2K4, SLC44A3, PRELID3B, CAMSAP2, RBFOX3, PYM1, STAB2,
ENO1, RGPD2, TMEM44, STAM, MCFD2, ZNF333, TAFA5, FADS1, PTPRM, ZBTB33, SIRT2, SLC36A1, MAMDC2, USP34, TTPAL, SNRNP70, DNM1, SMAD9, CACNG7, CLIP2, EEF1AKMT1, FARSA, RABEP2, DCLK1, TLK2,
KCNMB2, MYO5A, DIAPH3, PLEKHH1, DCAF13, DCAF17, STBD1, PLEKHM3, ADAT2

Decreased expression (131):
VSTM4 CFAP410 ZNF696 RAB39B PLAC8 TNC CSTL1 GPR22 C16orf89 HORMAD2 CXCL3 KIAA1671 ADAM28 TEP1 RPL23A GNAS RSPH1 EPHB2 ABCC1 IL17D CALD1 NXPH3 SLC46A2 H4C11 PIERCE2
OPRM1 ADGRG5 ASPNAT CD70 LAMA4 CDC42BPG GJD3 ARHGEF33 VASH1 ZIC1 DMP1 LOC107985101 ELAVL3 CES3 RASL10A INSYN1 A1CF ZNF382 OCA2 CFAP61 LTA4H LPAR4 PTGDR CMTM1 ZSCAN16
WDR48 CLC MXRA5 SV2C LGALS14 AGBL4 SYT3 EPHA5 TDP2 ORAI1 CTHRC1 ERG ENOPH1 DCAF12 CDC25A MYO1E ZNF14 CACNA1B SPARCL1 PLXDC1 RNF181 KEL ZNF845 GSDME PCGF5
TNFAIP2 HPF1 SLX4 ZFAND1 SNX9 COL6A1 PPIL4 RTN3 SPRY1 SPATA6L ZDHHC4 SCML1 PELP1 GRB10 MRPL11 SMIM26 DCUN1D2 CNTLN AMIGO2 ID4 PRKAG2 HELLS ENTPD1 CHD2 TRPM4
EXT2 BLTP3B MBD1 DLG1 NIFK SPRING1 CNFN BYSL ACBD7 OSGEP TAF10 CXCL6 SUCO PPP5C ANGPTL4 CD36 HEPHL1 DHDH CHD5 DISP2 MUC19 PTPN2 DYNLT1 ZNF239 PKMYT1
NFU1 GPC1 TEPSIN KLHL15 AGA TMA7
